Set: A1BG-AS1-ASO_G0268895_03-DEGs
Species: Homo sapiens
Database: Enrichr library FANTOM6 lncRNA KD DEGs
Set type: genes differentially expressed after knockdown, knockout, mutation or overexpression of the named gene
Resource: https://fantom.gsc.riken.jp/6/

Up-regulated or higher (711):
SCOC-AS1, DGCR6, MAPRE2, RPL17-C18orf32, CENPV, FLJ12825, TMEM177, LYPD3, SAMD9, NEURL1, KCNK1, ZNF480, SIK1, ERRFI1, LOC93622, PAPOLG, ZNF286B, RPL11P1, PTPRH, PAQR3, USP2, ALDOC, ABL2, CDC14A, TMEM102,
KLHL5, EMX2, SLC8B1, AP1S2, ZNF850, ADA, ATF3, ZNF626, ELOVL4, YPEL3, TM4SF1, SLC25A45, BMF, YPEL2, UBE2D1, C6orf141, EFNA3, ETNK2, PDCD4, GALNT12, GCA, TDG, ROBO4, ADPRHL1, GEMIN4,
HINT3, STXBP2, H1-1, ARMC5, IFI30, LPAR2, BSG-AS1, MRM3, GGT1, GCC2, SLC38A1, SOX13, SNORD32A, PGM2, TP53INP1, HSD17B7, CATSPER1, MXI1, TP53TG1, AGBL2, DSP, TM7SF2, MASTL, DYRK1B, WDR54,
PNRC1, SNHG12, MAPKBP1, GADD45A, BNIP3, ALKBH2, UBN2, MT1L, ZNF385A, MRNIP-DT, FOXO1, DDX51, ARHGEF26, PLEKHF2, SLC4A3, GCC1, AMMECR1, PPID, FAM117A, TNFRSF10A, CCDC126, CCNJ, CD55, KDM8, KIF21A,
ZMAT3, BACC1, CBX8, INA, ZNF462, EPDR1, BAIAP2L1, CCDC32, SV2A, CHRNA5, SNHG22, PLEK2, EEF1A2, RDH10, LOC100507156, BCL6, CSKMT, ARRDC2, ZNF223, CSRNP2, BCOR, SLFN12, FAAP24, ZNF215, GID4,
KDM6B, SLC3A2, COG1, MIR3189, ALG10B, RNF103, SLC41A1, GAL, TXNRD2, SENCR, BRI3BP, LONRF1, TOMM34, PKD1L2, LYN, CNFN, PPIF, SLC6A8, PRKCD, PTGS2, STAP2, GIPR, PPM1N, MKNK2, LOC100288175,
CCDC186, PCNX4, SPR, SNRK, SLC23A3, RPL7P1, CCPG1, RAB11FIP1, BRD2, TMEM184A, ZNF141, ENC1, HDIP1, HOXA10-AS, EXOSC5, FTH1P2, LYL1, SURF2, PRDM8, FAM111B, LAGE3, FOXN3-AS1, SHF, SRGN, ABCC5,
CTC1, RAB12, SLC66A1, TMEM170A, PPP1R2, LINC00471, NICOL1, LAMB3, EPS8L1, SLC25A4, KLHL24, FGF11, CCNA1, MCCC2, RBM24, GPR137B, STING1, DMD, ZNF222, CEP120, SHISA4, GPX3, LINC02381, B3GALT9, RRM2B,
BCAM, FSTL3, ACER2, ARTN, CIRBP-AS1, RNF44, DOK4, SDAD1P1, GLCCI1, YRDC, CNIH1, SERPINB9, ZNF528-AS1, NDRG4, CHMP7, DTX4, ZNF433, BCL2L11, ZNF101, FDXACB1, RINL, OSGIN1, PMAIP1, PTPN12, FBXO2,
FRAT2, PLPPR3, SNORD104, SKIL, LINC00243, DUSP4, CNNM4, HOXA9, LINC01619, NFKBIE, PELI1, TSC22D1, FKBP1B, NHSL3, CARD6, RNVU1-22, FRAT1, TMTC4, ALDH1A3, MYEF2, TRIM39-RPP21, GDPGP1, ZNF770, F2RL1, NAMPT,
LAMB4, SOX4, GRIK5, GSTT2, ZNF844, PPP1R13B, ATXN7L2, GATA2, ERG28, ALS2CL, RNU1-18P, SLC7A11, SEC11C, ZNF540, SLC46A1, MPHOSPH10, LIPG, PIP5KL1, IFT46, UBIAD1, DCP2, RHOB, ZNF181, EAF1, DUSP6,
ZNF527, LINC02104, PARD6B, TRAF1, INTS6-AS1, ISL1, LINC00472, THAP5, SEMA4B, TMEM68, SNHG20, NFE2L3, KIAA1143, ISCU, RNF19B, MEF2D, ZNF726, DUSP1, TNFSF9, OTUD1, PRRG1, CDA, SYNPO, UFL1, CD40,
CFAP68, PALM3, RPS6KA1, OTUB2, FAM171A2, LMNB1-DT, SH3BP5, MT1A, ABHD8, CYRIB, GDPD1, GCLC, ZNF552, IKZF5, RPL23AP3, SOD3, NAV3, MAFG, BRIX1, CLDN7, PYCARD, MND1, SLC46A3, SLC4A11, ZNF738,
FNBP1L, JMY, FOXL2NB, CCL26, AMIGO2, ODC1, CEP76, HMGCS1, ZNF318, NR4A2, TMEM9B-AS1, RILP, MAP1LC3A, SQSTM1, POLB, TMEM59L, CCDC69, LINC02432, TFAP2A, FLVCR2, GAN, CD2BP2-DT, ABTB1, PROCR, RHOF,
TSPYL2, SWSAP1, RSPH3, PRKCQ-AS1, PLPP2, C1orf74, RGS14, GCHFR, HOXC11, NMT2, HOMEZ, C12orf60, EIF2S3, HDAC2-AS2, EPHA2, SMPD2, SLC12A2, NUAK1, IER3, JUNB, DEDD2, GDF15, ZNF267, HCLS1, MEX3A,
MIEF1, CKB, TAMALIN, HOTAIR, DUSP18, RMND5A, C1orf115, ZNF627, CD163L1, DLX2, SLC2A12, ZNF823, SOWAHC, RAC2, OCIAD2, ARVCF, B4GALNT1, PROB1, BBC3, RHEBL1, ZNF799, ATOSA, CDC37L1, ZNF808, SHOX2,
UNC5B-AS1, TBKBP1, OTUD3, PUS3, ETS2, SERHL2, RPS6KA5, CDKN1C, GNG2, LOC155060, DORIP1, MLF1, ZNF571-AS1, KRT18, MT1F, GDPD5, RNU1-27P, KCTD14, RIOX1, MANCR, FAM50B, ERMARD, VAMP8, TNNT1, PLK2,
LACC1, TP53I3, OSBPL7, KLF9, ZNF793, TGM2, SINHCAF, RPL8P5, DHRS7, TRNAU1AP, CD68, SELENOP, WDR89, MIR4492, MT1X, HEXIM2, PEX5, NPL, MAB21L1, GK, LGALS3BP, TINAGL1, FBXO32, HOXA11, F10,
LDAF1, CMTR2, ZNF697, ZNF28, DNAH11, PLEKHN1, ZNRF2, OSER1-DT, ALG3, YDJC, PIP4K2C, ECE2, TMEM164, AP3M2, LACTB2, FBXO44, ARHGEF5, MIR191, ZNF225-AS1, GMFG, SAV1, AGPAT2, SLC35F2, SHC3, GPRC5A,
GSDME, RPL4P3, MLKL, ASPHD2, RASD1, ZBTB43, TWNK, MAP6D1, RTL5, NFYB, PPP4R4, DDX3Y, APBB3, TMEM250, FGD4, SNHG25, UNKL, AJUBA, NR4A1, ZBED8L, WDR75, ULBP2, VWA5A, FAM217B, FAM241B,
NPC1, GABARAPL1, SLC12A7, SLC29A3, CREBRF, TRIM23, OGFRL1, GNG11, TRIM55, CCDC112, ZNF784, BEX1, ALDH2, TFPI2, TKFC, RTN2, OXSR1, SNHG16, ATMIN, ZSCAN2, SLU7, TXNRD1, ASRGL1, EDNRB, TLE3,
ZNF677, ZNF780A, TLR4, SIGIRR, RHOD, TMEM154, RPL24, ZDHHC12-DT, ARHGEF3, RMP64, DNAAF19, PLCG2, RNF122, YOD1, SLC16A1, LINC03011, FAM220A, CMAS, NOA1, ZNF114, CPA4, B4GALNT4, PLEKHH1, GDNF, SLC25A30,
IL32, PKP3, CYP2S1, RPL14P1, ANKEF1, CA11, NEDD4L, COQ8A, C21orf91, ANKRD37, RNU6-450P, ISL2, SACK1H, ZNF286A, RNU1-1, PAIP2B, N4BP2L1, SNCG, C10orf88B, INPP5J, NEFH, GK5, FCHO1, RFX5, CHRNB1,
PRDM1, FOXL2, C1QL1, CADM4, NMB, CSF2, DEF6, GSR, ZNF583, DNAJB2, HECA, HLA-L, SCG5, FRMD6-AS2, ZNF235, ZNF600, ZNF442, MTCL3, ZNF550, ADCK5, ZNF296, PIK3IP1, PLD1, PDGFA, PLS3-AS1,
LOC124903002, LUCAT1, ZNF35, FILIP1L, CUZD1, CABYR, AQP11, ACVR2B, RAD1, PKIA, NPW, PANX2, CYP2R1, BTG1, RNF207, PSKH1, C18orf32, R3HCC1, FAM187A, MMP15, EBAG9, MAP3K8, DEPP1, PLCXD2, KDM4D,
TMEM121, IP6K2, FAAH, ACP5, ZFAND5, STRIP2, PLAGL2, CREB3L4, TFAM, NPAS1, METTL26, PAXIP1, KIF3C, NFKB2, ENGASE, DOCK9, BIN1, ZNF670-ZNF695, ZNF426, UPP1, ZNF880, RASSF7, VWA1, RAB20, ZNF253,
CASP8, LINC01391, PSORS1C1, FOXO4, TMEM187, DUS4L, SEMA6C, CLDN4, RBKS, CTSH, RPS4XP16, JUP, CORO6, LOC105378305, GXYLT2, KYNU, HOXA1, SNORA57, POLR2A, TNFAIP3, LOC100506403, PFKFB2, SLFN5, PLA2G4C, CLN8,
SLC2A11, LINC01291, PBXIP1, DDIT4L, FAM24B, SLC66A3, PRMT9, UNC119, GRTP1, ZNF441, SFXN4, KLHL11, EFNA4, TAF1D, TNFRSF10D, TCP11L2, IL6, NABP1, TSPAN13, SYNGR2, ADAP2, CTSS, POLG2, FZD5, LINC01270,
MARCKSL1, PLEKHA8, TPD52, TRIB1, MIR4664, SNORA13, PRICKLE1, DEPDC7, KIF27, SERPING1, SERPINB7

Down-regulated or lower (1308):
A1BG-AS1, AACS, AAK1, AASS, ABCB8, ABCC1, ABCC4, ABHD12, ABR, ABTB3, ACE, ACSS3, ACTA2, ACYP2, ADAM10, ADAM12, ADAM33, ADAMTS14, ADAMTS2, ADAMTS3, ADAMTS7P4, ADAMTSL1, ADCK1, ADCY9, ADGRB2,
ADK, AFAP1L1, AFF3, AFG1L, AFG2A, AFG3L1P, AGAP1, AGBL5, AGPAT3, AK5, AKNA, AKTIP, ALDH1A1, ALPK2, ALX3, AMOT, AMPH, AMZ1, ANGPT1, ANK1, ANK2, ANKRD11, ANKRD13A, ANKRD27, ANKRD44,
ANKS1A, ANO4, ANO6, ANOS1, ANXA11, AP2A1, AP3D1, AP5S1, APCDD1, APCDD1L, APCDD1L-DT, APPL2, AQR, ARB2A, ARFGEF1, ARHGAP10, ARHGAP12, ARHGAP21, ARHGAP22, ARHGAP24, ARHGAP26, ARHGAP6, ARHGAP8, ARHGEF10, ARHGEF40,
ARID1B, ARID5A, ARL10, ARL15, ARL5AP3, ARMC9, ARMCX5, ARMH3, ARRB1, ARRDC1-AS1, ARSB, ARSK, ASB6, ASCC1, ASS1, ATF6, ATG10, ATG12, ATG4B, ATG4C, ATG7, ATM, ATN1, ATP10A, ATP11A,
ATP11B, ATP2B4, ATP7A, ATP8B1-AS1, ATRX, B3GLCT, B4GAT1, B9D1, BAALC, BABAM1, BACE1, BAHD1, BBS1, BBS5, BBS9, BCAS3, BCAT1, BCL2, BCL7A, BDKRB2, BDNF, BHMT2, BIN3, BIVM, BIVM-ERCC5,
BLTP3B, BMAL2, BMERB1, BMPER, BMPR2, BMS1, BNC2, BNIP1, BORCS5, BRIP1, BTBD9, BTD, C16orf86, C1orf159, C1orf220, C22orf46P, C4orf46, C9, C9orf85, CAB39L, CABLES1, CACNA1A, CACNA1C-IT2, CACNA2D1, CACNB3,
CADM1, CADPS, CALD1, CAMK1D, CAMK2D, CAMK4, CAMKK2, CAMKMT, CAMTA1, CAP2, CAPZB, CARS2, CASC2, CASP12, CASP4LP, CATSPERT, CAV1, CAVIN1, CBFA2T2, CBX5, CC2D1A, CCBE1, CCDC102B, CCDC106, CCDC80,
CCDC92, CCN3, CCNY, CCSER2, CDC14B, CDC25C, CDC42BPB, CDH11, CDH13, CDH2, CDH4, CDHR3, CDK10, CDK15, CDK19, CDK6, CDKN2A, CDKN2B-AS1, CDYL, CEMIP, CENPI, CENPP, CEP112, CEP89, CEP95,
CERCAM, CERS6, CFAP410, CHCHD6, CHFR, CHID1, CHKA, CHMP6, CHRM3, CHST15, CIT, CLASP1, CLCN6, CLEC16A, CLEC3B, CLIP4, CLMP, CLTB, CLYBL, CMAHP, CMIP, CMKLR2, CMSS1, CMTM3, CNRIP1,
CNTLN, CNTN3, COBLL1, COG5, COG7, COL11A1, COL13A1, COL14A1, COL16A1, COL18A1, COL1A1, COL21A1, COL23A1, COL3A1, COL4A1, COL4A2, COL5A1, COL5A3, COL6A1, COL6A2, COL6A3, COL8A1, COLEC12, COMMD1, COMMD10,
COMMD7, COPA, COPG2, CORIN, COX10, COX15, COXFA4L3, CPLANE1, CPNE2, CPQ, CPXM1, CPXM2, CREB3L1, CRTC1, CRYBG1, CSMD2, CSPG4, CSRP1, CSTF1, CSTPP1, CTBP1, CTBP2, CTF1, CTHRC1, CTIF,
CTNNA1, CUEDC1, CUL9, CUTA, CUX1, CXCL1, CXCL12, CXXC5, CYB5R5, CYBA, CYBC1, CYFIP2, CYP4V2, CYP7B1, CYTOR, DAB1, DAG1, DAPK1, DAPK2, DCAF1, DCAKD, DCLK1, DDAH1, DDRGK1, DDX11,
DDX39B, DEAF1, DENND1A, DENND2A, DENND5A, DESI1, DFFB, DGCR2, DGLUCY, DGUOK, DIAPH2, DIP2B, DIP2C, DIRAS3, DIS3L2, DLG1, DMWD, DMXL1, DMXL2, DNAAF4, DNAAF4-CCPG1, DNAJB12, DNAJC1, DNAJC15, DNAL1,
DNM2, DOCK1, DOCK10, DOCK2, DOK6, DOP1B, DPF3, DPM3, DPP4, DPY19L1, DPYD, DPYSL2, DRC8, DSEL, DTNA, DYM, DYRK1A, DYRK4, DZIP1L, EBF1, ECE1, ECHS1, ECI2, EEF2K, EEFSEC,
EEIG1, EFCAB11, EFEMP1, EGFR, EGR1, EHBP1, EHD3, EHMT1, EID2B, EIF1AY, EIF2AK4, EIF2B3, EIF4G3, EIPR1, ELFN2, ELN, ELP4, EMILIN2, EML1, ENDOV, ENG, ENOX1, ENPP2, EP400, EPB41L3,
EPG5, EPHB2, EPN2, EPS15, ERC1, ERGIC1, ERGIC3, ERLIN1, ERP44, ESPL1, ETFRF1, ETV1, ETV6, EVA1C, EVC, EVC2, EVI5L, EVL, EXD3, EXOC4, EXOC6B, EXT1, F3, FAH, FAHD2A,
FAM120B, FAM120C, FAM168A, FAM20A, FAM20C, FAM216A, FAM219A, FAM228B, FAM234A, FAM86HP, FAR1, FARP1, FARS2, FAT4, FBLN2, FBLN5, FBLN7, FBN1, FBN2, FBXL17, FBXL7, FBXO17, FCHSD2, FEZ2, FGF13,
FGF2, FGGY, FHOD3, FITM2, FLRT2, FMN1, FMN2, FMNL2, FMNL3, FN1, FNDC3B, FNTA, FOCAD, FOXP2, FRY, FST, FTO, GALK2, GALNT10, GALNT11, GALNT14, GALNT16, GALNT2, GALNT7, GAP43,
GAS1, GAS6, GAS7, GATB, GATD3, GCDH, GCNT1, GEM, GFRA1, GGT7, GHDC, GINS1, GLB1, GLI1, GLI2, GLI3, GLIS3, GLT8D2, GLYCTK, GMDS, GMPPB, GNPTAB, GOLGA3, GOLGA4, GOLGA8A,
GOLT1B, GPC6, GPER1, GPR68, GPX7, GRB10, GREB1L, GREM2, GRIA1, GRIA3, GRK5, GRP, GSE1, GSN, GTF2IRD1, GTF3C1, GUCY1B1, GUSBP5, GYS1, H1-0, H6PD, HAAO, HACD3, HAUS6, HAUS8,
HCFC1R1, HCFC2, HDAC4, HEATR5A, HEATR5B, HEATR6-DT, HECTD4, HEG1, HGF, HIBCH, HIP1, HIVEP3, HLCS, HMGB1P5, HNRNPD, HOXA4, HOXC-AS1, HOXD8, HPS1, HPSE2, HS3ST3A1, HSPA4L, HSPA5, HSPB2, HSPB2-C11orf52,
HSPB7, HSPG2, HYOU1, ICA1L, ID3, IDUA, IFI27L1, IFT172, IFT54, IFT74, IFT81, IGF1R, IGFBP3, IGFBP4, IGFBP5, IKBKB, IL1R1, IL6R, IMMP2L, INPP5A, INPP5E, INTS2, INTS9, IPO9, IQCB1,
IQCE, IRAK1BP1, IRAK4, ITCH, ITFG1, ITGA8, ITGBL1, ITPK1, ITPR1, ITSN1, JAZF1, JPX, KALRN, KANSL3, KAT7, KATNIP, KAZALD1, KAZN, KCNIP3, KCNK2, KCNMA1, KCNN2, KCNQ5, KCNT2, KCTD10,
KCTD17, KCTD20, KCTD3, KDM4B, KIAA1549L, KIF26B, KIF9, KIFAP3, KIRREL3, KIT, KITLG, KLF12, KLHDC1, KLHL13, KLHL20, KLHL22, KLHL8, KMT2C, KRTAP1-5, KRTAP2-3, KYAT1, LAMA2, LAMA4, LARGE1, LARP6,
LBX2-AS1, LCE2A, LDB2, LGR4, LHFPL6, LHPP, LIFR, LIMCH1, LIMS1, LIN37, LIN7A, LINC00327, LINC00654, LINC00856, LINC01085, LINC01278, LINC01397, LINC01503, LINC01775, LINC01776, LMF2, LMOD1, LNPEP, LNPK, LOC100996437,
LOC105372522, LOC105376156, LOC105376805, LOC107984974, LOC122539212, LOC124904942, LOX, LOXL1, LOXL1-AS1, LOXL2, LOXL3, LOXL4, LPAR4, LPCAT3, LPIN1, LPP, LRBA, LRCH2, LRP8, LRRC15, LRRC32, LRRC49, LSAMP, LSM7, LTBP1,
LTBP2, LYRM4, LZTR1, MACROD1, MACROD2, MAD1L1, MAGI2, MAGI3, MAMDC2, MAMLD1, MAN1A1, MAN1A2, MAN1C1, MANF, MAOA, MAP1A, MAP2, MAP3K14, MAP3K20, MAP3K7, MAP4, MAPK8IP3, MAPK9, MAPKAP1, MAPRE3,
MARCHF4, MASP1, MAST2, MATN2, MBD5, MBNL3, MC4R, MCC, MCTP2, MDC1, ME3, MED1, MED12, MED15, MED24, MEG3, MEGF6, MEOX2, METTL22, METTL9, MFAP4, MFSD12, MGAT5, MGLL, MGMT,
MICAL3, MICALL1, MICALL2, MICU2, MID2, MIPOL1, MIR152, MIR4435-2HG, MIR574, MIR638, MIR99AHG, MIRLET7I, MKX, MLH3, MLXIP, MMP16, MOB3A, MOK, MOXD1, MPP1, MPRIP, MRAS, MRGPRF, MROH8, MRPL1,
MRTFB, MSANTD2, MSI2, MSRA, MST1, MTA1, MTG1, MTMR1, MTMR14, MTMR4, MTMR9LP, MTSS2, MUC1, MVB12B, MXRA5, MXRA7, MYG1, MYLK, MYO18A, MYO1D, MYOF, NAALADL2, NAB2, NAGLU, NALF1,
NAT9, NAV1, NAV2, NBAS, NBDY, NCALD, NCAM1, NCKAP5, NCR3LG1, NDE1, NDOR1, NDST1, NECTIN3, NEGR1, NEK11, NEK6, NETO1, NF2, NFASC, NFIA, NFIC, NFIX, NGF, NHS, NHSL2,
NID1, NINL, NIPAL2, NISCH, NKTR, NLGN1, NLGN4Y, NLRC5, NLRP1, NME7, NNT, NPAS2, NPHP1, NPR3, NPRL3, NPTX1, NR2F1-AS1, NR2F2, NR2F2-AS1, NRP1, NSRP1, NT5C2, NT5DC1, NTM, NTN4,
NTNG1, NTNG2, NUAK2, NUP188, NUP93, NXN, ODF2L, OGDH, OGT, OPCML, OPHN1, OSBPL5, OSR1, OXTR, P4HTM, PACS1, PAK4, PALM2AKAP2, PAM16, PAN2, PAPPA, PAQR5, PARD3, PARP4, PARVA,
PARVB, PAX8-AS1, PCBP4, PCCA, PCCB, PCDH18, PCDH9, PCDHGA4, PCDHGA9, PCDHGB4, PCDHGB7, PCNT, PCOLCE, PCOTH, PCSK7, PDE4B, PDE4D, PDE7B, PDGFC, PDGFD, PDGFRB, PDIA4, PDSS2, PDZRN3, PEAK1,
PEMT, PEPD, PEX11B, PEX14, PEX39, PFKFB4, PFKL, PGD, PHACTR1, PHACTR4, PHETA2, PHF19, PHF2, PHGDH, PHYHD1, PI4KA, PIAS3, PIEZO1, PIEZO2, PILRB, PIP5K1C, PITPNA-AS1, PITPNB, PITPNC1, PITX1-AS1,
PKD1, PKD2, PKIG, PLCB4, PLCXD3, PLPP3, PLPP4, PLXNA3, PLXNC1, PML, PODN, PODXL, POFUT2, POGLUT3, POLA2, POSTN, PPARA, PPARD, PPP1R16A, PPP1R35, PPP1R37, PPP2R5C, PRDM5, PRELP, PRKCA,
PRKCE, PRKD1, PRKG1, PRKG2, PRNP, PROSER3, PRR16, PRR5, PRR5-ARHGAP8, PRRX2, PRTFDC1, PRXL2A, PSD3, PSMC2, PTGER3, PTGFR, PTGS1, PTK2, PTP4A3, PTPA, PTPN13, PTPN23, PTPN3, PTPN9, PTPRA,
PTPRD, PTPRG, PTPRM, PTPRS, PTX3, PXDN, PXK, PXN, QSOX1, QTMAN, R3HDM1, R3HDM2, RAB11FIP2, RAB11FIP3, RAB33A, RAB36, RAB38, RAB3B, RAB3GAP1, RABGAP1L, RABL3, RAC3, RAD54L2, RAI14, RALGAPB,
RALGPS1, RALY, RANBP3, RANGRF, RAPGEF1, RASA3, RASAL2, RASSF8, RBM19, RBMS2, RCAN2, RCOR1, RECK, RGMB, RGS12, RGS7, RHOJ, RHOT1, RILPL1, RIN3, RIPOR3, RNF121, RNF150, RNF168, RNF180,
RNF213, RNF216, RNGTT, RNLS, ROBO1, ROBO2, RPAP2, RPS6KA2, RPTOR, RRBP1, RRP12, RSRC1, RUSF1, SAMD12, SAMD4A, SAMD5, SBF2, SBF2-AS1, SCAI, SCAP, SCCPDH, SCFD2, SCIN, SCMH1, SCN1B,
SCN9A, SCRN3, SCUBE3, SDC1, SDC2, SDC3, SDCCAG8, SDK1, SEL1L, SEMA3A, SEMA3C, SEMA3E, SEMA6A, SEPTIN11, SEPTIN9, SERGEF, SERINC2, SERINC5, SERPINB6, SERPINE1, SERPINH1, SETBP1, SETD3, SFI1, SFXN2,
SGCD, SGIP1, SGTA, SH2B1, SH2D4A, SH2D5, SH3RF3, SH3YL1, SHARPIN, SHB, SHROOM2, SIL1, SIPA1L2, SIPA1L3, SKIC2, SLC12A2-DT, SLC16A2, SLC16A7, SLC17A9, SLC1A3, SLC24A3, SLC25A21, SLC25A29, SLC25A43, SLC2A10,
SLC30A6, SLC35E2B, SLC35G2, SLC37A3, SLC38A12, SLC39A11, SLC41A2, SLC44A1, SLC49A3, SLC4A8, SLC6A9, SLC7A1, SLC7A14, SLC7A5P1, SLC9A9, SLCO3A1, SLCO4A1, SLIT2, SLIT3, SMAP2, SMARCA1, SMARCA4, SMG1P3, SMG6, SMYD3,
SNAP25, SNHG33, SNPH, SNRNP70, SNTB1, SNTG2, SNX11, SNX25, SNX29, SON, SOX6, SPATA13, SPECC1, SPEG, SPHKAP, SPIDR, SPOCD1, SPOCK1, SREBF1, SRGAP1, SRPK2, SRPX2, SRRM2, SSBP2, SSH1,
SSH2, ST3GAL1, ST3GAL2, ST6GALNAC3, ST6GALNAC5, ST7-OT3, ST7-OT4, ST8SIA2, STAG1, STAG3L1, STAG3L5P, STAG3L5P-PVRIG2P-PILRB, STARD9, STAT2, STAU2, STK10, STK3, STK32B, STK33, STK36, STK40, STMN3, STRA6, STRN3, STX2,
STX5, STX8, STXBP6, SULF1, SUSD1, SVIL, SVIL-AS1, SYDE1, SYNC, SYNE1, SYNE3, SYNGR1, TACC2, TAF4, TAFA5, TAGLN, TANGO2, TANGO6, TAP2, TATDN3, TBC1D1, TBC1D19, TBC1D22A, TBC1D25, TBC1D5,
TBC1D8B, TBC1D9B, TBCD, TCF7L1, TCTA, TECPR2, TENM2, TENM3, TENM4, TFAP2C, TGFB1I1, THBS2, THRB, THSD4, TIMP2, TIMP3, TKT, TLK2, TLN2, TM9SF4, TMBIM4, TMCO4, TMEM106A, TMEM116, TMEM117,
TMEM129, TMEM131, TMEM132A, TMEM141, TMEM165, TMEM168, TMEM175, TMEM184B, TMEM200A, TMEM220, TMEM231, TMEM45A, TNC, TNFRSF11B, TNFRSF19, TNFRSF1B, TNFRSF6B, TNPO1, TNS1, TNS3, TOM1L2, TOP6BL, TOX, TPCN1, TPST1,
TPTEP1, TRAPPC9, TRERF1, TRIB2, TRIM44, TRIM52-AS1, TRIOBP, TRIP12, TRMT2B, TRNP1, TRPC6, TSC2, TSHZ3, TSNARE1, TSPAN4, TSPAN5, TSPAN9, TSPYL3, TTC27, TTC28, TTC31, TTC39C, TTC7A, TTI1, TTL,
TTLL11, TTTY14, TTYH3, TULP4, TUT4, TWIST2, TYK2, UAP1L1, UBA2, UBASH3B, UBE2M, UBE3B, UBQLN4, UBR5, UBTD1, ULK3, ULK4, USP48, UTRN, UXS1, VAC14, VASN, VAV2, VCL, VDR,
VEGFB, VEPH1, VGLL3, VPS13A, VPS13C, VPS13D, VPS35L, VPS41, VPS50, VPS53, VTI1A, WARS1, WDFY2, WDPCP, WDR1, WDR25, WDR27, WDR41, WDR5, WFDC1, WNT2, WNT5B, WWC1, WWP2, XPO4,
XPO6, XRN1, XXYLT1, XYLT1, YAF2, YTHDC2, ZBTB38, ZBTB47, ZCCHC24, ZDHHC1, ZDHHC14, ZDHHC21, ZDHHC3, ZEB2, ZFAND3, ZFAT, ZFYVE28, ZHX1-C8orf76, ZMIZ1, ZMYM4, ZNF385D, ZNF438, ZNF474, ZNF536, ZNF575,
ZNF580, ZNF621, ZNF674-AS1, ZNF710, ZNF75D, ZNF839, ZRANB3, ZSCAN5A
